# CRCGN014_HEPG2_3H:F18

Organism: Homo sapiens
Source: Harmonizome dataset Carcinogenome Chemical Perturbation Carcinogenicity Signatures
Set type: small molecule perturbation
Association: gene-small molecule perturbation associations by differential expression of gene following small molecule perturbation
Measurement: gene expression by L1000 assay

n-(2-bromo-2-ethylbutanoyl)urea 20.24 um perturbation at 3 h in HEPG2 (Carcinogenome)

Increased expression (21):
- MAMLD1 (mastermind like domain containing 1)
- MYLK (myosin light chain kinase)
- CARMIL1 (capping protein regulator and myosin 1 linker 1)
- CXCL2 (C-X-C motif chemokine ligand 2)
- PMM2 (phosphomannomutase 2)
- TIMM22 (translocase of inner mitochondrial membrane 22)
- IDE (insulin degrading enzyme)
- KIFBP (kinesin family binding protein)
- SYNE2 (spectrin repeat containing nuclear envelope protein 2)
- CIAO3 (cytosolic iron-sulfur assembly component 3)
- UBQLN2 (ubiquilin 2)
- CSK (C-terminal Src kinase)
- NR1H2 (nuclear receptor subfamily 1 group H member 2)
- MAP7 (microtubule associated protein 7)
- ABCC5 (ATP binding cassette subfamily C member 5)
- ZBTB18 (zinc finger and BTB domain containing 18)
- ABHD6 (abhydrolase domain containing 6, acylglycerol lipase)
- CYCS (cytochrome c, somatic)
- MOK (MOK protein kinase)
- SGCB (sarcoglycan beta)
- DIPK1A (divergent protein kinase domain 1A)

Decreased expression (20):
- LDHD (lactate dehydrogenase D)
- ST6GALNAC2 (ST6 N-acetylgalactosaminide alpha-2,6-sialyltransferase 2)
- COG7 (component of oligomeric golgi complex 7)
- FASTKD5 (FASTK mitochondrial RNA regulator 5)
- VAT1 (vesicle amine transport 1)
- C2CD5 (C2 calcium dependent domain containing 5)
- TLR4 (toll like receptor 4)
- MAPK13 (mitogen-activated protein kinase 13)
- ARID5B (AT-rich interaction domain 5B)
- FAIM (Fas apoptotic inhibitory molecule)
- AZGP1 (alpha-2-glycoprotein 1, zinc-binding)
- GNAS (GNAS complex locus)
- HSPA8 (heat shock protein family A (Hsp70) member 8)
- LSM5 (LSM5 homolog, U6 small nuclear RNA and mRNA degradation associated)
- CCNH (cyclin H)
- PPP2R5A (protein phosphatase 2 regulatory subunit B'alpha)
- CORO2A (coronin 2A)
- POLR2K (RNA polymerase II, I and III subunit K)
- COX6C (cytochrome c oxidase subunit 6C)
- TLCD3A (TLC domain containing 3A)
